Organism: Mus musculus
Source: Enrichr library HDSigDB Mouse 2021
Set type: gene signatures collected for Huntington's disease research
Resource: https://www.hdinhd.org/

Genes (15):
- Birc3 (baculoviral IAP repeat-containing 3)
- Cxcl10 (C-X-C motif chemokine ligand 10)
- Cxcl9 (C-X-C motif chemokine ligand 9)
- Gadd45gip1 (growth arrest and DNA-damage-inducible, gamma interacting protein 1)
- Il15 (interleukin 15)
- Il18 (interleukin 18)
- Il1b (interleukin 1 beta)
- Nampt (nicotinamide phosphoribosyltransferase)
- Nlrp3 (NLR family, pyrin domain containing 3)
- Ptgs2 (prostaglandin-endoperoxide synthase 2)
- Pycard (PYD and CARD domain containing)
- Ripk2 (receptor (TNFRSF)-interacting serine-threonine kinase 2)
- Tnf (tumor necrosis factor)
- Txnip (thioredoxin interacting protein)
- Tymp (thymidine phosphorylase)

Gene list: Classical Priming Pathway Genes Changed In Old Vs Young Microglia PMID24162652
Study: PMID:24162652
